CPC013 MCF7 24H-hy-10181-10.0
Homo sapiens, Enrichr library LINCS L1000 Chem Pert

Set type: genes differentially expressed after treatment with a drug or compound
Resource: https://clue.io/

Up-regulated or higher (18):
BHLHE40, CEP76, DKFZP434A062, CYP2A7P1, HDGFL3, COL4A3, CARMIL1, CPD, IDUA, BLCAP, PROS1, COX7B, USP14, CCL17, HGD, ACTL7A, TCFL5, IDH2

Down-regulated or lower (16):
RFC2, CACNA1I, RAI14, CFLAR, CMKLR1, MOG, BSPRY, TSPAN4, AOAH, P2RY13, HEMK1, KXD1, TSPAN3, KAT6A, EPHA3, GABBR1
